Gene set: AA-33-TW45_0.1uM
Species: Homo sapiens
Database: Harmonizome dataset NIBR DRUG-seq U2OS MoA Box Gene Expression Profiles
Description: Dose=0.1uM, Lergotrile, Prolactin Secretion Inhibitors targeting PRL (Novartis, 6918447)
Link: https://pubchem.ncbi.nlm.nih.gov/compound/6918447
Set type: drug perturbation
Association: gene-drug perturbation associations by differential expression of gene following drug perturbation
Measurement: gene expression by RNA-seq

Increased expression (18):
- MT2A (metallothionein 2A)
- YBX3 (Y-box binding protein 3)
- TUBB6 (tubulin beta 6 class V)
- RPS2 (ribosomal protein S2)
- MYEOV (myeloma overexpressed)
- RACK1 (receptor for activated C kinase 1)
- PFN1 (profilin 1)
- PPP1R14B (protein phosphatase 1 regulatory inhibitor subunit 14B)
- DISP3 (dispatched RND transporter family member 3)
- FTL (ferritin light chain)
- TNFRSF12A (TNF receptor superfamily member 12A)
- MT1E (metallothionein 1E)
- IFRD2 (interferon related developmental regulator 2)
- ATF4 (activating transcription factor 4)
- SH3BGRL3 (SH3 domain binding glutamate rich protein like 3)
- ITM2C (integral membrane protein 2C)
- NME4 (NME/NM23 nucleoside diphosphate kinase 4)
- HRNR (hornerin)

Decreased expression (24):
TMSB4X, GSN, KRT75, DHRS2, CLTA, RPS28, UBE2C, HIRIP3, C12orf57, DDIT4, RPS29, RBP1, RPL34, HNRNPD, NPC2, RPS3, KRT17, MYL6, ATOX1, WNT11, ANAPC11, PPP4C, TPM1, LAMTOR4
